Organism: Homo sapiens
Source: Harmonizome dataset NIBR DRUG-seq U2OS MoA Box Gene Expression Profiles
Set type: drug perturbation
Association: gene-drug perturbation associations by differential expression of gene following drug perturbation
Measurement: gene expression by RNA-seq

Increased expression (7):
MTHFD1, RPL37A, SRMS, BLVRB, SELENOW, SPIDR, GNA11

Decreased expression (15):
- SRPK2 (SRSF protein kinase 2)
- INSIG2 (insulin induced gene 2)
- JPT1 (Jupiter microtubule associated homolog 1)
- HMGCL (3-hydroxy-3-methylglutaryl-CoA lyase)
- TOMM7 (translocase of outer mitochondrial membrane 7)
- CCDC50 (coiled-coil domain containing 50)
- NACA (nascent polypeptide associated complex subunit alpha)
- RSL24D1 (ribosomal L24 domain containing 1)
- MSTO1 (misato mitochondrial distribution and morphology regulator 1)
- RPS12 (ribosomal protein S12)
- SNRPC (small nuclear ribonucleoprotein polypeptide C)
- CASK (calcium/calmodulin dependent serine protein kinase)
- ILF2 (interleukin enhancer binding factor 2)
- GALNT14 (polypeptide N-acetylgalactosaminyltransferase 14)
- COX5A (cytochrome c oxidase subunit 5A)

Gene list: AC-98-QW77_10uM
Dose=10uM, CGC-11047 free base (Novartis, 6475492)
Link: https://pubchem.ncbi.nlm.nih.gov/compound/6475492
